CBX6
Homo sapiens, CM4AI KOLF21J CRISPRi Gene Perturbation Atlas, Harmonizome

Up-regulated genes (248):
CIMAP1D, MEIOSIN, PCDHGB3, NCOA3, ADH5, SPDYE11, ADD2, CHRNA1, WSCD2, HIGD1C, CATSPERH, LRRC55, CNTN6, MYADML2, PRR20G, FRMPD1, POLA1, LRRC43, ANGPTL8, ATOH7, SP6, CPN2, DYTN, LCP2, GRM5,
CFAP184, SPATA3, MAPK8IP1, HSFX3, TMEM225B, DIRAS2, ATP2B3, ORMDL1, NKX2-4, PDYN, ACR, LTC4S, DIPK1C, SLC19A3, ALDH3B2, DKK1, CD6, ZFAND1, JUP, CYP2C19, MYZAP, IL19, SIM2, GJB4, ECM1,
P2RX2, FAM161B, OXT, ACOT1, PCDHA7, ELOA2, HGD, LOC107986837, ADGRE5, TAS2R46, UCP1, SGCG, KLRK1, ACP7, SIGLEC15, SLC26A1, PGR, MPO, CST6, HES4, ABCG5, TFAM, OR1I1, FPR3, TMEM132C,
KRT17, PTGFR, TRH, YY2, ASTL, KANK4, S100G, UBA7, TRIM73, SMIM41, TCAIM, PTPN20, TNS1, LRRIQ4, CCR6, HMX1, XPO7, ZNF655, CMPK2, GAS2L2, LRRC24, HAO2, SLC26A3, MPP1, TTC24,
GDE1, UPK1A, CCDC177, SLC6A1, TUT7, CAPN14, GJA3, TIMMDC1, RBM18, SCNN1D, GSTM4, DDX4, KCNA3, PHOSPHO1, TMEM236, DUSP6, LYPD5, NHSL3, ATG4A, PROZ, EFCAB3, LYNX1, SPACA4, ATP6V1B1, CCL27,
THSD4, PKHD1L1, PIH1D1, MTTP, SLC6A17, STPG3, DMRT3, PRAF2, LMAN2L, LY6E, UPK3BL2, DMP1, PLAC8L1, CFAP206, CORO6, BAHCC1, CFAP299, TMTC3, MAP1LC3C, MINAR2, MYCT1, VSX2, SLC15A4, HAS1, DSG1,
POU2F2, GNAT1, TLE1, CNTN2, HSF4, ADAM7, POU2AF1, UGCG, ITPKA, RHEX, KLK5, PDZD9, ESD, LYG2, LTB4R2, BTNL3, SIX2, MUC20, SOX18, ZNF84, FGD2, OR4N2, ZNF540, TMEM273, CMTM1,
HELT, CABLES2, GPR22, ALX4, IL40, ADGB, ARMH2, MAMDC2, BPIFB1, P2RY6, KASH5, NSG2, NR5A1, MMP10, STOML3, HNF1B, LRG1, VPS13C, PRRX1, CARD6, MAIP1, CHST4, BMP3, PRDM7, IGF2,
CCR3, STEAP2, SPAG11B, GALNTL5, TRIM50, FCMR, TCAP, ARHGDIG, RRAD, HLA-DQA1, MYMK, NOTCH4, SMLR1, DNAJC5G, ABCB11, IHO1, TERB1, MFSD6L, RAD50, APOA2, GPX2, PPP1R3G, MYL7, CSNK1E, CD79A,
SLC22A25, LOC124903372, FAM9B, UGT1A8, ACSL6, RPP25, ZC3H11D, TLR7, DSG3, CAPSL, C22orf39, CSTA, C6orf89, TH, ZNF503, HK3, PRCC, CHST5, SCGB1A1, FAM237A, CRYBB2, MINDY4B, CCN5
